# CPC019 HEPG2 6H-BRD-K30849099-10.0

Organism: Homo sapiens
Source: Enrichr library LINCS L1000 Chem Pert
Set type: genes differentially expressed after treatment with a drug or compound
Resource: https://clue.io/

Up-regulated or higher (47):
PTPN21, HTR5A, ENPP1, ELF5, ZRSR2, COQ8A, GABRB3, CYTH1, OR2J3, SLC5A6, LDLR, ZZEF1, KNL1, CHM, LEPR, PRKX, SUV39H1, GUF1, JPT2, BICD2, EGFR, ZZZ3, NPR1, KPNB1, KIF18B,
CREBL2, IL22RA1, ZNRF4, TM9SF2, TALDO1, CCR9, ADAMTS8, HNF4A, NTRK2, HSPA13, OXA1L, CCKBR, KIF5C, CEP104, ZNF93, SYK, TANC2, UBR7, CCDC30, CAD, KCNF1, CD244

Down-regulated or lower (30):
ABCC3, ANK1, AKAP13, DNAJC9, ABCB9, IPO13, PTK2B, RAP1GAP, ARMCX6, GGA1, C3orf36, CENPN, HOXB8, AKT3, HCG4B, CXCL2, COPS8, PRKACA, CEBPD, PRKAR1B, DCTN5, EPS8L2, GJD2, ITGB4, PYGL,
C6orf62, HADH, ICAM3, FEZ2, IL13RA1
